PCO-400
Homo sapiens, Enrichr library LINCS L1000 Chem Pert Consensus Sigs

Set type: genes differentially expressed after treatment with a drug or compound
Resource: https://maayanlab.cloud/sigcom-lincs/#/Download

Up-regulated or higher (249):
COCH, CXCL11, STXBP6, PTPRN2, RHOBTB3, SPRR1A, TMEM87A, CEACAM5, SCRN1, TMEM176B, MUC16, TYMS, SLC7A5, F12, SERPINB3, ALG8, SOX9, CXCL9, FGB, TPBG, RHOA, JCHAIN, C1S, RBM3, GOLM1,
APOC2, LYPD3, EZH2, MCUB, SERPINC1, COG2, AUTS2, PTTG1, NEK7, PWP1, GINS2, FGFBP1, ABCD3, SLC39A6, SKP2, ALOX5AP, ITIH2, FZD10, RESF1, EDEM1, CANT1, CFHR2, DNAJC9, HMGCS2, MYDGF,
CLNS1A, CDK14, CXCL10, PIN1, TMEM267, PAK1, SLC16A1, KRT17, CUL1, ODC1, TMEM158, AKR1B10, CP, XYLT1, ANXA6, LAMC2, SERPINA3, MAGEA6, SMYD2, SERPINA5, CDKN1B, DUSP14, FKBP9, SERPINA6, HMGB2,
AHSG, S100A10, EIF4A3, LEF1, EPHB2, CEACAM1, TMEM14A, MATN2, HP, SERPINF1, UBE2S, TNFSF10, S100A14, NSG1, NELL2, BTN3A1, IL15RA, TSPAN6, EGR1, PTPN2, INHBB, S100A2, POP5, MMP12, MYO7A,
SERPINB4, DSP, UAP1, PRC1, AEBP1, LIAS, SERPINA1, PIGF, KLK8, FKBP11, CDC20, NUDT11, PHKB, MMP11, C1R, SLC2A1, CCND2, CCT5, HMGN4, AGT, KRT23, LYRM4, TPGS2, COTL1, HPF1,
VTN, DUT, XCL1, APOA2, ZNF586, MZB1, DSG3, SFN, TRIM37, KLF10, GBP1, VSNL1, RRM2, SCGB1D2, TMSB15A, ACOT13, GBP2, TFF3, MAGEA3, MFAP2, SERPINB5, UBE3C, PLSCR3, CFB, NUSAP1,
PAGE4, MCM6, DROSHA, GSAP, IGHMBP2, KLK10, PSMA4, FSD1, NPTN, IFI16, HDGFL3, PI3, PSMD11, PDIA3, RALGDS, TTR, AIM2, RBBP8, NEFH, LMO4, CAPN2, RPS4Y1, NME1, SPRR2B, SCGB2A1,
SPRR1B, APOC1, CDK6, PTHLH, GSTA4, PRDX4, AMIGO2, CA12, MUC5B, APOC3, DNTTIP2, SCGB2A2, FERMT1, PCNA, IGFBP2, KANK1, ASS1, MRPS30, CKS2, LSM7, ITIH1, CD14, ZBED2, ELP1, KRT6B,
CORO1A, DDHD2, FST, CHAC1, BPGM, GZMA, GZMB, RARRES2, RGS10, CXCL13, RUBCNL, NUDT2, DERA, NREP, COG5, COL1A2, GCLM, FBN1, ZNF83, FGG, KRT14, TRIM29, SEL1L3, SERPING1, SNAP25,
KRT15, ALDH3A2, FGA, ZKSCAN1, RPL10, PCLAF, HLA-F, TMEM45A, KRT6A, RBM34, KRT16, NARS2, TMEM176A, TCF12, POU2AF1, COG7, TBCA, ZWINT, CAST, CD8A, SERPINE2, SRP72, FXYD3, TCTN2

Down-regulated or lower (249):
DLC1 DOCK4 BTBD3 TMT1A MYBPC1 HNRNPH2 SGK1 ARHGAP29 EFHD1 MLF1 GPR137B PTX3 CPE MAOA TSC22D3 SPRED2 FASTKD5 PKD2 WDR37 FGFR2 FABP4 ALCAM BHLHE41 S100A8 FLRT3
POLR2I TSPYL5 DEPTOR RGS5 PLLP ITGBL1 SPRY2 LY75 HEY1 NVL TBX3 SCG2 MPO RPS6KA2 KLF2 NFIB DNAJA3 MYO1D PPP1R3C SLC46A3 PDE10A REG1B AGO2 DHRS2 FBP1
AQP1 VAT1 ZBTB18 DHCR24 ADO AREG SLCO3A1 ERG CD82 GPC4 ZBTB16 GDF15 GPD1L QPCT IFNGR1 PDE1A CHIT1 PLPP1 G6PD TIMP1 FGFR3 LDHB ACSL3 UCP2 IFI6
CAB39 MTUS1 SLC43A3 APOLD1 ITIH5 CA2 RAP1GAP2 DUSP5 FRY ACSM3 TNFAIP3 GNG11 IMPA2 SLC3A1 ANK3 PLEKHM1 LITAF TRIM2 ACKR1 ZNF217 CDH5 C5AR1 CDKN1C MCCC1 FOXJ3
ADAMTS1 RAPGEF5 ADGRF5 FAM13A NEBL CDKN1A IRX5 NTRK2 CNPY3 MSMO1 PRRG1 BMP4 NSDHL POMZP3 LDOC1 PLIN2 CRIP2 PEG10 ST13 CAVIN2 FABP7 ENPP4 MYH11 TIE1 ZNF281
CITED2 CLEC3B SLC38A1 CXCL8 LIMCH1 PCM1 LUM TBC1D8 ATF3 FAM107A CCN3 RNF167 VWF LPAR1 PDE2A CEP57 COL14A1 GPNMB ATP6V0B TGFBR3 ASPN PIK3R1 L1CAM ALDH2 HBB
FZD6 PNMA2 DEFA4 MS4A3 KYNU ENPP2 CCL22 CAMP PROM1 DEFB1 MCAM CHI3L1 FXYD1 GULP1 MAP7 SMG7 CSF2RB LPL VCL PIEZO2 SLC38A2 THBS2 PPFIBP2 ALDH6A1 AHR
SPRY1 SRPX RNF38 MGLL CYP4B1 CD74 SVIL HPGD IFIT1 ARNT2 CPVL COL4A3 RYBP OLFML2A ADGRL4 TNS1 STUB1 EP300 ACAT2 SOCS5 CEACAM8 PLN ARMCX1 THBD ZDHHC11
NRP1 MFAP3L CALCRL CLC GNAS TSPAN7 FXYD2 TFPI SORL1 GPX3 COBLL1 ADGRG6 MPC1 BEX4 DOCK9 MN1 PDGFRL TNS3 DLD DNAJC12 EMCN PDPK1 RCAN2 ABHD6 CLDN5
SALL2 LPIN1 KDR IDI1 DNMT3B LAMP3 SC5D CD36 CYP51A1 FBXO28 DNAJB4 SLC39A8 GUCY1A1 MGP RAB11FIP1 CAPG CCL18 JCAD TACC2 THEMIS2 IL1R1 SLC31A2 RRAGD SCGB1A1
